Set: GSE217873_1_v_2_nusap1_human
Species: Homo sapiens
Database: Harmonizome dataset RummaGEO Gene Perturbation Signatures
Description: panc1 cells control pancreas cell line pancreatic ductal adenocarcinoma wt vs panc1 cells flag nusap1 pancreas cell line pancreatic ductal adenocarcinoma overexpression transfected overexpressed plasmid targeted (RummaGEO, )
Study: GSE217873
Link: https://rummageo.com/term-search?q=GSE217873
Set type: gene perturbation
Association: gene-gene perturbation associations by differential expression of genes across RNA-seq samples from NCBI GEO
Measurement: gene expression by RNA-seq

Increased expression (667):
DDAH1, C11orf58, SPRY4, ZNF316, MAP3K14, MERTK, ATF6, RNF10, HBEGF, XRN2, GPAT3, TDG, NFKBIA, BRPF3, C1orf52, ZNF460, DDX20, PTGES2, POLR3C, RAB5A, RNASE7, POLR3D, CCDC174, AMBRA1, TIAL1,
AK8, NKAPD1, STAT1, ITPRIP, ZMYM5, TRMT6, RNF40, EIF4G1, UIMC1, NOL11, PDCD11, ACHE, TBC1D22B, VPS11, MBD1, C10orf88, BMP6, IP6K1, NABP1, FAM53C, GTF2H1, FOSB, ZNF165, HCCS, NTN4,
BCL2A1, ZFAND2A, NT5E, AZIN2, SNX11, MAFF, CCNL1, MB21D2, GOLGA1, PHLDA1, RBM24, KRI1, RCAN1, ZNF557, ARRDC4, RAB22A, SBDS, ZNFX1, AREG, UTP4, NCEH1, GTF2B, ZNF202, MOK, FOXP1,
DDI2, TTF1, NPC1, EHD1, ZBTB17, PCGF6, TMC7, RRAS2, BHLHE40, CORO1C, DHX34, HSPA5, CTTNBP2NL, DR1, CCNH, EPHA2, EIF2S1, ELOA, DNAJC25, RSL1D1, PARP6, MARCHF4, ZNF274, HELZ2, AMOTL2,
GOLT1A, SGK1, AKIRIN2, SNIP1, RRP15, NRBF2, H2AC19, KDM6B, RPP38, RIOK3, ZUP1, TMEM156, STK40, NAF1, HBE1, ZIK1, ITGA5, HERC6, SFPQ, PAK1IP1, IFNL3, CNOT4, CCDC47, OPTN, DENND3,
PPP2CA, SNW1, MSANTD3-TMEFF1, ZFAND3, TUFT1, RBM34, MTRF1L, AJUBA, PSMD12, HPS5, DUSP12, HSPB8, CLDN1, SRXN1, DUSP8, TMEM260, GADD45A, STAMBP, HNRNPLL, EIF3J, IFT57, RNASE3, TSPAN5, BCL2L13, CHIC2,
PPP2R3C, DGKD, LSG1, TSC22D1, IRGM, TATDN1, MXD1, UBE2D3, ZNF256, ABTB2, ATG4A, ZCCHC7, MREG, ZNF586, RBM39, WHAMM, ACVR1, PNO1, MTRR, HIRA, TRIM25, OSGIN1, KIAA0753, H3C7, GALK2,
CRY1, ZNF79, LIMA1, ENO3, PLK2, ZNF384, VEGFC, HELQ, PRKD2, RRP8, CHERP, VAPA, PTEN, GPATCH4, DNAH14, SRPX2, SMTN, ARSJ, ZNF473, PFKFB3, RANBP10, GABPB1, MYH3, STX1A, AIRIM,
SPAG9, ERN1, IFIT1, IGF2BP2, NOL6, ZNF596, RPF2, PRNP, PPP1R18, EDN1, CD59, MYNN, ZSWIM4, WDR43, XPO6, NRG1, ZNF207, BRD2, PARP8, MSANTD3, NEDD4L, AGFG1, DAPK3, MIMS1, IRF9,
TENT5B, SLC12A4, FAM219A, H2AC4, NAIF1, RPRD1B, MCPH1, GZF1, ZNF26, THAP1, PTK2, MAP1LC3B, KLF11, FAM204A, DUSP6, ARCN1, ZNF622, PLAU, ZNF227, SRSF3, SRP19, UVRAG, DSEL, FUBP1, KLF4,
FBRS, LRRC37B, TRMT5, ZBED8L, SUPV3L1, UAP1, PPP2R2A, ZNF317, SPRY2, SH3RF1, GLRX3, TIPARP, EIF4A2, NUP98, CCNYL1, RAB39B, FYRD1, SNAPC1, DTWD1, THUMPD3, TXNIP, DUSP16, ZBTB48, C11orf96, KRTAP5-1,
RNF103, PUS3, ZSWIM8, PCID2, DUSP10, RUNX1, SP100, RIOK2, C3orf38, RNF115, TP53BP2, GMNN, IKZF5, DRC1, SUPT6H, SCAF4, CGRRF1, STAM, ARHGAP10, WTAP, ELL, RUSC2, PPP3CA, TARS1, PMAIP1,
ETS1, HMGXB3, NXF1, NOP58, JAG1, FAM24B, ZFYVE1, PUM3, ITPKC, DNAJB2, PDLIM5, EIF5, AXL, KRABD4, NFKB1, MRPS30, YTHDF2, KLHL21, REPS1, CDK20, DHX38, ASDURF, NAT10, CCT8, KCMF1,
INAFM2, NOCT, GLYAT, ERRFI1, HEXB, ANKLE2, CSNK2A2, KRTAP2-3, FANCA, AKAP17A, NR1D1, AEN, WNT9A, BCL10, RNF182, CCN2, BCCIP, IRF1, SPRED2, TIMM9, GCC1, EGR1, STX11, ASB1, EXT1,
PER1, ATF3, RRN3, ZKSCAN5, PIP4P2, DNMBP, KDM5C, CSNK1A1, TBC1D9, AFG2B, MTO1, TBX21, DENND5A, ZNF548, IWS1, AKAP8L, TYW5, SLC35F2, ZNF134, IFI6, CDCP1, CMPK2, MRPL47, PPP4R1, NVL,
KHDC4, GPATCH2, CDKN2AIP, RIPK2, GTPBP1, PLPP3, RELB, SERP1, NOLC1, IQCB1, MFAP1, TES, NUAK2, TRIM14, TNFAIP3, SMURF1, UTP3, GOSR1, TIGD6, KIF17, STARD13, THUMPD2, PLEKHM1, PRPF38B, E2F6,
SMURF2, FUS, DCUN1D3, PSMD14, NIFK, CBLL1, JMJD6, BTG3, SFSWAP, SPIRE1, SLC25A51, DUXA, RBM18, SNX9, PLEKHF2, HAS3, H1-6, MEX3C, PPM1D, GNL2, ADAMTS16, MAK16, CCND1, FERMT2, DDX10,
JUN, YTHDC1, IRS2, BTN2A1, RAB30, PTGER4, ZNF777, PPP1R2, F2RL1, UBA2, IFIT2, IFIH1, EFNB2, BCL6, TRA2B, TCEA1, PRKAG2, ETF1, ZNF140, NFX1, CCL5, RBM5, ZNF335, TRAF1, ATG5,
ISG15, BEST3, RBM15, ZSCAN25, CYLD, ANKRD55, BRIX1, EFL1, CCDC50, CENATAC, RAI1, TGM2, TFE3, ZNF764, GARS1, MYPN, H2BC4, TBX3, GOSR2, PDE12, H2BC5, FOSL2, IL31RA, SERPINE1, C3orf52,
YJU2B, SH2D5, ACOD1, RRP12, CSRNP1, QTRT2, ALOXE3, IFNB1, FAF2, ITPKB, USP36, SEC14L2, RRAGC, RMP64, ASCC2, GJA1, GCNT2, PIP5K1A, RHOB, PMP22, IL18, NRIP3, NOP14, EIF2A, SMG5,
NSUN2, SIK3, PRDM4, TSR1, LIF, HSPA9, SLC20A1, DUSP5, UTP15, SOCS2, ENTPD7, OSER1, GABARAPL1, INTS6, ZSWIM6, KLHL18, IRAK2, NCOA4, MBD6, CDC37L1, RSRC2, SACK1G, SQSTM1, ZNF319, COIL,
IPO13, KLF10, OAS2, PTPRH, IFRD1, ZNF583, NOAZFP, ANGPTL4, SRSF7, NUSAP1, LUZP1, RGS2, AGAP6, SRRT, MARK3, NF2, OR2B6, ANKRD42, RUBCN, STX3, FBXO28, THSD1, H2BC21, NFKB2, STAMBPL1,
ZNF365, ITSN1, ING1, EAF1, PER2, LARP1B, MIOS, MRRF, XBP1, UTP6, SESN2, WDR20, UBAP1, SOWAHC, ARHGEF28, XRRA1, FNBP1, SNX2, OAS3, PPP1R15A, LCAT, TKTL1, HSPA4, NFKBIB, PGBD4,
EPC1, ZNF410, H4C15, ZNF329, NFRKB, CAPN2, PLAA, IFIT3, MAP2K3, F3, ZNF200, TIMM23B, PPRC1, SMARCA4, ZNF211, RASSF1, DDIT3, ELL2, USP43, CTNNAL1, TRIM26, GDAP1, SMNDC1, ANKRD1, ISG20,
FBXO42, SLC17A8, SEC23B, KMT2B, SUPT7L, WEE1, INTS12, DDX50, UBE2B, CD55, TRIM5, FOSL1, YY1AP1, ARL14EP, SUPT5H, CEP43, EIF4G2, STK17A, PTPN2, BRD4, ZNF570, TRIB1, LINS1, CTPS1, TSC22D2,
PPP1R10, MCL1, URB2, CD68, TTC4, KLF6, NOL10, FAM193A, ATG12, HUS1, RIGI, IGHMBP2, TAF1D, PARP9, ZNF554, GTPBP4, RABGGTB, GMEB1, PRMT3, CEP95, KDSR, FAM133B, IPPK, ARL4A, ZNF235,
ULK1, GRK7, RABGEF1, DOT1L, HMOX1, ZNF143, CYTH4, NUFIP1, ZNF282, TEX10, HERC5, KCTD11, RYBP, SNX5, SNAPC4, DAGLB, ZCCHC8

Decreased expression (446):
ABCA2, ABCA7, ABCC3, ABHD15, ACD, ACE, ACLY, ACSS1, ACVR1B, ADAMTS15, ADAMTSL4, ADCY6, ADD3, ADGRA2, ADGRB2, ADGRL1, ADSS1, AGRN, AHCYL1, ALDH3B1, ALDH5A1, ALDH6A1, ALDH7A1, ALDOC, AMACR,
AMOT, ANTXR1, APP, APPL2, ARF3, ARFGAP3, ARHGEF17, ARHGEF4, ARHGEF9, ARPIN-AP3S2, ARRB1, AS3MT, ASAH1, ASAP3, ASIC1, ATCAY, B4GALT1, B9D1, BAHCC1, BBS2, BCORL1, BDH1, BMF, BMP8B, BRD3OS,
BRI3BP, C1D, C1QL4, C1QTNF12, C1QTNF6, C1RL, C20orf96, C3orf18, C6orf89, CACNG4, CADM4, CALCOCO1, CALM1, CALU, CAPN12, CAPN5, CASP6, CASTOR2, CBX7, CCDC85C, CCNG1, CCNG2, CD24, CD99L2, CDC25B,
CDCA7L, CDH15, CDON, CEP131, CERCAM, CGN, CHDH, CLSTN3, CNIH2, CNPY4, COL1A1, COL3A1, COL6A1, COQ10A, CPNE3, CPT1A, CREBL2, CREG1, CTDSP2, CTHRC1, CTSF, CTSH, D2HGDH, DAG1, DDIT4,
DENND10, DEPTOR, DGLUCY, DHCR24, DHCR7, DHFR, DHTKD1, DIRAS1, DMPK, DNMT3A, DOK4, ECE1, EDIL3, EEF2K, EFR3B, EID1, EMP2, EPB41, EPB41L1, EPHB4, EPS8L2, ERBB3, ERGIC1, ESPN, EXOC4,
F11R, FAABTP, FADS2, FAM168A, FASN, FDXR, FGF11, FGFR3, FKBP9, FOXRED2, FSTL1, FZR1, GABRD, GATA5, GATD1, GHDC, GJB2, GLI1, GLT8D1, GM2A, GMPR, GNAO1, GNAZ, GNG7, GNS,
GPC4, GPD1L, GPIHBP1, GPR162, GPRC5B, GRAMD4, GRTP1, H2AZ2, HAPLN1, HDAC6, HFE, HGSNAT, HILPDA, HLA-DMB, HMGB1, HOXB5, HOXB8, HOXC4, HSD17B4, HSD3B7, IDH1, IDH2, IFT140, IFT70B, IGSF3,
IL11RA, INHBB, INSIG1, INSR, IQCE, IQCK, IQSEC1, ITGB4, JADE2, JAG2, JPH3, JUP, KANK1, KANK2, KAT14, KCNB1, KIAA0319L, KIF3C, KIFBP, KIFC2, KLC4, KMT5C, KREMEN1, L1CAM, LDHD,
LDLRAP1, LGR4, LIX1L, LLGL2, LMBR1, LMNB1, LMNB2, LPIN3, LRIG1, LRP11, LRP5, LTA4H, LXN, LYNX1, LZTS2, MACROH2A2, MAMSTR, MAN2B2, MAP4, MARCHF8, MARVELD1, MBLAC2, MBTPS1, MCM4, MCM6,
MED24, MIMS2, MINDY1, MKNK1, MLEC, MLXIP, MMP14, MMP15, MPP3, MUSK, MXD4, MXI1, MXRA8, MYO18A, MYORG, NACC2, NANOS1, NAP1L4, NCAPD3, NCAPH, NDRG3, NEURL1B, NFE2L1, NFIX, NHSL3,
NID1, NINJ2, NINL, NIPAL3, NIPSNAP1, NIPSNAP2, NLGN2, NOL4L, NOTCH3, NPTXR, NRBP2, NREP, NT5DC1, NUDT16, NUP210, OLFML2A, OPRL1, ORAI3, OSBPL10, OTX1, PADI1, PADI2, PAGR1, PARP1, PAX2,
PBXIP1, PCCA, PCDH18, PCDH20, PCDH7, PCED1A, PCYOX1L, PDIA5, PDK2, PDK3, PECR, PEDS1, PHF12, PHGDH, PHLDB1, PIGZ, PIM2, PIP4K2B, PLCB3, PLCH2, PLCXD1, PLOD1, PLSCR4, PLXNB2, PLXND1,
PODXL2, POLR3GL, PPARA, PPL, PPM1H, PRAF2, PRDX2, PROS1, PRR36, PRRT2, PRSS16, PRUNE1, PRXL2A, PSIP1, PTCH1, PTK7, PTPN6, PTPRA, PTPRS, QARS1, R3HDM2, RAB26, RAB3D, RAB5B, RALGPS1,
RARG, RASSF4, RBBP4, RCAN2, RCC2, REEP2, RET, RFX5, RHPN2, RIMS3, RMDN1, RNASE12, RNF144A, RNF157, SALL2, SAMD14, SARM1, SBK1, SCD, SCD5, SDC3, SELENON, SEMA4F, SEMA6B, SEMA6C,
SEPTIN5, SEPTIN6, SEPTIN8, SH3BGRL, SH3BP2, SH3PXD2B, SIAE, SIDT2, SIN3A, SIX5, SKIDA1, SLC16A2, SLC25A23, SLC25A29, SLC26A6, SLC27A1, SLC2A12, SLC35E2B, SLC39A11, SLC44A2, SLC4A11, SLC5A5, SLC66A3, SLC6A6, SLIT3,
SMIM14, SMIM44, SNCA, SNN, SNX33, SORT1, SPECC1, SRCIN1, SREBF1, SRR, SSBP3, ST3GAL2, ST6GALNAC2, STMN1, STON1, SUMO1, SUOX, SUSD2, SYCP2, SYP, SYT12, TBC1D8, TCEA2, TCF7L1, TFDP2,
THBS3, THNSL2, THRA, TIMP2, TK2, TLE2, TMEM164, TMEM278, TMEM63B, TMEM8B, TNRC18, TNS2, TNS3, TOB1, TP53I11, TP53INP2, TRIB2, TSPAN3, TSPYL5, TSTD1, TTC31, TTLL1, TUB, TUBB4A, UBE2L6,
UXT, VAMP1, VASH1, VAT1, VGLL4, VPS39, WDR6, WDTC1, WNK2, XPO7, YPEL1, ZBTB22, ZBTB46, ZCCHC24, ZMYM3, ZMYND10, ZNF395, ZNF467, ZNF599, ZNF618, ZNF740
